Organism: Homo sapiens
Source: Harmonizome dataset DeepCoverMOA Drug Mechanisms of Action
Set type: drug perturbation
Association: gene-small molecule associations by differential expression of gene following small molecule perturbation
Measurement: protein expression by mass spectrometry

High expression (100):
- SNTA1 (syntrophin alpha 1)
- CDC25B (cell division cycle 25B)
- TMCO4 (transmembrane and coiled-coil domains 4)
- SGSH (N-sulfoglucosamine sulfohydrolase)
- FZD7 (frizzled class receptor 7)
- ATF6B (activating transcription factor 6 beta)
- FAM199X (family with sequence similarity 199, X-linked)
- PDE9A (phosphodiesterase 9A)
- ATP8B1 (ATPase phospholipid transporting 8B1)
- SYNE1 (spectrin repeat containing nuclear envelope protein 1)
- MIDN (midnolin)
- PCBD2 (pterin-4 alpha-carbinolamine dehydratase 2)
- SELENBP1 (selenium binding protein 1)
- ABCA13 (ATP binding cassette subfamily A member 13)
- TRAPPC6A (trafficking protein particle complex subunit 6A)
- CYBA (cytochrome b-245 alpha chain)
- UVRAG (UV radiation resistance associated)
- AMACR (alpha-methylacyl-CoA racemase)
- MBOAT2 (membrane bound glycerophospholipid O-acyltransferase 2)
- MTX2 (metaxin 2)
- ZNF436 (zinc finger protein 436)
- TMEM222 (transmembrane protein 222)
- HTD2 (hydroxyacyl-thioester dehydratase type 2)
- DESI1 (desumoylating isopeptidase 1)
- UROS (uroporphyrinogen III synthase)
- KCTD20 (potassium channel tetramerization domain containing 20)
- TMEM64 (transmembrane protein 64)
- PPTC7 (protein phosphatase targeting COQ7)
- MINDY2 (MINDY lysine 48 deubiquitinase 2)
- HERPUD1 (homocysteine inducible ER protein with ubiquitin like domain 1)
- CRADD (CARD and death domain containing adaptor protein)
- RERE (arginine-glutamic acid dipeptide repeats)
- COPS4 (COP9 signalosome subunit 4)
- CFAP418 (cilia and flagella associated protein 418)
- MIS12 (MIS12 kinetochore complex component)
- HAUS4 (HAUS augmin like complex subunit 4)
- PARPBP (PARP1 binding protein)
- HELQ (helicase, POLQ like)
- TCP11L1 (t-complex 11 like 1)
- NUDT18 (nudix hydrolase 18)
- HPX (hemopexin)
- RGS12 (regulator of G protein signaling 12)
- PSMB10 (proteasome 20S subunit beta 10)
- EIF3K (eukaryotic translation initiation factor 3 subunit K)
- RIMOC1 (RAB7A interacting MON1-CCZ1 complex subunit 1)
- ECI1 (enoyl-CoA delta isomerase 1)
- GPD1 (glycerol-3-phosphate dehydrogenase 1)
- NDRG2 (NDRG family member 2)
- ASAP3 (ArfGAP with SH3 domain, ankyrin repeat and PH domain 3)
- ATP6V0D1 (ATPase H+ transporting V0 subunit d1)
- DENND5A (DENN domain containing 5A)
- ADAM22 (ADAM metallopeptidase domain 22)
- SF1 (splicing factor 1)
- SHANK2 (SH3 and multiple ankyrin repeat domains 2)
- HEXIM2 (HEXIM P-TEFb complex subunit 2)
- ZBTB6 (zinc finger and BTB domain containing 6)
- LIPT1 (lipoyltransferase 1)
- SLC6A8 (solute carrier family 6 member 8)
- NAT14 (N-acetyltransferase 14 (putative))
- STK33 (serine/threonine kinase 33)
- TMPO (thymopoietin)
- CKM (creatine kinase, M-type)
- TMEM134 (transmembrane protein 134)
- GSTK1 (glutathione S-transferase kappa 1)
- XIRP1 (xin actin binding repeat containing 1)
- PEX16 (peroxisomal biogenesis factor 16)
- PIGL (phosphatidylinositol glycan anchor biosynthesis class L)
- CDC37L1 (cell division cycle 37 like 1, HSP90 cochaperone)
- FHIT (fragile histidine triad diadenosine triphosphatase)
- GATD1 (glutamine amidotransferase class 1 domain containing 1)
- OASL (2'-5'-oligoadenylate synthetase like)
- ST3GAL6 (ST3 beta-galactoside alpha-2,3-sialyltransferase 6)
- GLTP (glycolipid transfer protein)
- HSP90AA4P (heat shock protein 90 alpha family class A member 4, pseudogene)
- MYLK (myosin light chain kinase)
- NET1 (neuroepithelial cell transforming 1)
- SMIM26 (small integral membrane protein 26)
- SEPHS1 (selenophosphate synthetase 1)
- ADAM19 (ADAM metallopeptidase domain 19)
- TTC9C (tetratricopeptide repeat domain 9C)
- CCDC90B (coiled-coil domain containing 90B)
- NAP1L1 (nucleosome assembly protein 1 like 1)
- HEXA (hexosaminidase subunit alpha)
- ELOVL1 (ELOVL fatty acid elongase 1)
- CCNDBP1 (cyclin D1 binding protein 1)
- SIGIRR (single Ig and TIR domain containing)
- HPS4 (HPS4 biogenesis of lysosomal organelles complex 3 subunit 2)
- CYB5B (cytochrome b5 type B)
- PSMG4 (proteasome assembly chaperone 4)
- DENND3 (DENN domain containing 3)
- ISOC2 (isochorismatase domain containing 2)
- MTX3 (metaxin 3)
- MGST1 (microsomal glutathione S-transferase 1)
- CCDC34 (coiled-coil domain containing 34)
- FBXW9 (F-box and WD repeat domain containing 9)
- MT-CO2 (mitochondrially encoded cytochrome c oxidase II)
- FOXRED2 (FAD dependent oxidoreductase domain containing 2)
- IMMP2L (inner mitochondrial membrane peptidase subunit 2)
- MAGEB1 (MAGE family member B1)
- CLCN5 (Cl-/H+ antiporter 5)

Low expression (99):
- PLEKHH2 (pleckstrin homology, MyTH4 and FERM domain containing H2)
- DCHS2 (dachsous cadherin-related 2)
- ALPK3 (alpha kinase 3)
- CPLANE1 (ciliogenesis and planar polarity effector complex subunit 1)
- ATP8B2 (ATPase phospholipid transporting 8B2)
- FAM135A (family with sequence similarity 135 member A)
- BHLHA15 (basic helix-loop-helix family member a15)
- PKNOX1 (PBX/knotted 1 homeobox 1)
- FTL (ferritin light chain)
- TET1 (tet methylcytosine dioxygenase 1)
- ENO1 (enolase 1)
- SLC35B3 (solute carrier family 35 member B3)
- FAM110C (family with sequence similarity 110 member C)
- VGF (VGF nerve growth factor inducible)
- C1orf52 (chromosome 1 open reading frame 52)
- PAXIP1 (PAX interacting protein 1)
- CCDC18 (coiled-coil domain containing 18)
- OTUD5 (OTU deubiquitinase 5)
- HBB (hemoglobin subunit beta)
- ANTXR2 (ANTXR cell adhesion molecule 2)
- MAX (MYC associated transcriptional regulator X)
- SRSF9 (serine and arginine rich splicing factor 9)
- JPT2 (Jupiter microtubule associated homolog 2)
- TIMM17B (translocase of inner mitochondrial membrane 17B)
- LCP1 (lymphocyte cytosolic protein 1)
- COA6 (cytochrome c oxidase assembly factor 6)
- C1QTNF3 (C1q and TNF related 3)
- ABCC9 (ATP binding cassette subfamily C member 9)
- EIF4EBP1 (eukaryotic translation initiation factor 4E binding protein 1)
- MRPL52 (mitochondrial ribosomal protein L52)
- GGT2P (gamma-glutamyltransferase 2, pseudogene)
- WTAP (WT1 associated protein)
- KBTBD8 (kelch repeat and BTB domain containing 8)
- CRTC3 (CREB regulated transcription coactivator 3)
- PAQR4 (progestin and adipoQ receptor family member 4)
- MCTP2 (multiple C2 and transmembrane domain containing 2)
- CDC42EP3 (CDC42 effector protein 3)
- ZNF367 (zinc finger protein 367)
- DEPDC7 (DEP domain containing 7)
- MYH7 (myosin heavy chain 7)
- C2orf42 (chromosome 2 open reading frame 42)
- KDM8 (lysine demethylase 8 (putative))
- ZBTB25 (zinc finger and BTB domain containing 25)
- MEF2A (myocyte enhancer factor 2A)
- PDCD7 (programmed cell death 7)
- ZWINT (ZW10 interacting kinetochore protein)
- SLC4A3 (solute carrier family 4 member 3)
- LAP3 (leucine aminopeptidase 3)
- TNFRSF21 (TNF receptor superfamily member 21)
- AP1S2 (adaptor related protein complex 1 subunit sigma 2)
- ZNF503 (zinc finger protein 503)
- ZNF616 (zinc finger protein 616)
- RCN1 (reticulocalbin 1)
- TPM1 (tropomyosin 1)
- NOPCHAP1 (NOP protein chaperone 1)
- OBSL1 (obscurin like cytoskeletal adaptor 1)
- MED30 (mediator complex subunit 30)
- KIAA1958 (KIAA1958)
- DST (dystonin)
- KCTD2 (potassium channel tetramerization domain containing 2)
- DNAJC24 (DnaJ heat shock protein family (Hsp40) member C24)
- MT2A (metallothionein 2A)
- TANK (TRAF family member associated NFKB activator)
- WASHC3 (WASH complex subunit 3)
- AGAP2 (ArfGAP with GTPase domain, ankyrin repeat and PH domain 2)
- F13A1 (coagulation factor XIII A chain)
- FIZ1 (FLT3 interacting zinc finger 1)
- CLTA (clathrin light chain A)
- MT1F (metallothionein 1F)
- UPF3A (UPF3A regulator of nonsense mediated mRNA decay)
- NOLC1 (nucleolar and coiled-body phosphoprotein 1)
- GLI2 (GLI family zinc finger 2)
- HNRNPU (heterogeneous nuclear ribonucleoprotein U)
- MED10 (mediator complex subunit 10)
- MCFD2 (multiple coagulation factor deficiency 2, ER cargo receptor complex subunit)
- NDFIP1 (Nedd4 family interacting protein 1)
- DPY30 (dpy-30 histone methyltransferase complex regulatory subunit)
- MRC2 (mannose receptor C-type 2)
- IFIH1 (interferon induced with helicase C domain 1)
- ISY1 (ISY1 spliceosome associated protein)
- FTH1 (ferritin heavy chain 1)
- ENDOV (endonuclease V)
- PITHD1 (PITH domain containing 1)
- SLC2A3 (solute carrier family 2 member 3)
- SORBS1 (sorbin and SH3 domain containing 1)
- SEC14L1 (SEC14 like lipid binding 1)
- MT1X (metallothionein 1X)
- PLSCR1 (phospholipid scramblase 1)
- PIM3 (Pim-3 proto-oncogene, serine/threonine kinase)
- COA4 (cytochrome c oxidase assembly factor 4 homolog)
- NR4A1 (nuclear receptor subfamily 4 group A member 1)
- TMEM59 (transmembrane protein 59)
- HYCC1 (hyccin PI4KA lipid kinase complex subunit 1)
- CENPT (centromere protein T)
- TBCA (tubulin folding cofactor A)
- SGSM1 (small G protein signaling modulator 1)
- UBE2G2 (ubiquitin conjugating enzyme E2 G2)
- MT1E (metallothionein 1E)
- CCPG1 (cell cycle progression 1)

Gene list: UPF 648
Link: https://pubchem.ncbi.nlm.nih.gov/compound/9859947
